# NR4A2 knockdown 96h MCF7

Organism: Homo sapiens
Source: Enrichr library L1000 Kinase and GPCR Perturbations
Set type: genes differentially expressed after knockdown, knockout, mutation or overexpression of the named gene
Resource: https://clue.io/

Up-regulated or higher (300):
ACAA1, ACKR5, ACTL8, ADGRG1, AGBL3, AKAP8, ALDOA, ALG8, ANKRD26, AP4E1, ARHGAP24, ARHGEF1, ASMTL-AS1, ATG10, ATG7, ATP6V0A2, ATXN3, AVPR2, BCL2L13, C17orf75, C19orf73, C22orf46P, CABP2, CACNA2D1, CADM1,
CATR1, CAV2, CBX8, CCDC82, CCT2, CD300C, CDC73, CDH8, CDH9, CDHR1, CDK3, CEACAM1, CEP152, CEP41, CFAP43, CHAT, CHRM4, CHRNA10, CHRNG, CISD1, CLCA3P, CLEC2D, CNOT6, CNTN5, CNTNAP1,
COA1, CRX, CRYBA1, CTNS, CUL9, DBT, DCAF15, DDIT3, DDIT4, DDN, DDX50, DELEC1, DFFB, DHX32, DLAT, DMC1, DNAJC17, DRC3, DTX3, ECD, EIF3M, EIF5A2, ELL, EMX1, EPS8L1,
FBXL15, FBXW11, FCAR, FETUB, FGF12, FHIT, FLJ11292, FOXB1, GALR3, GART, GCK, GDNF, GEMIN2, GET1, GLRA1, GLRA3, GPR17, GPR50, GRIN2A, GRM2, GRM5, GRM7, GTPBP2, GUCA1A, GUCY2D,
H3-4, HCG4B, HK3, HLA-DRB6, HLCS, HOXA2, HRH4, HTR1A, IFNA14, IFNA5, IGF1R, IL18BP, INE1, INHBC, IPO8, IRF9, IVD, KAZN, KCNB2, KNG1, KNOP1, KPNA5, KRTAP1-3, KRTAP5-8, LAP3,
LIMK2, LIPA, LIPE, LMTK1, LOC100127886, LOC100131298, LOC100505870, LOC100505960, LOC257152, LPAL2, LRFN3, LRRTM4, LSM6, LYZL6, MAP2K7, MAPK9, MAPKAPK5, MAPKAPK5-AS1, MAU2, MAX, MCAT, MED17, MILR1, MKLN1, MLLT10,
MLNR, MMP24, MNAT1, MRPS10, MTERF3, MTM1, MYL9, NAA35, NCOA4, NDUFAF5, NECAB2, NEU3, NKRF, NOP56, NPFFR1, NPM1, NR2F1, NUP88, OR2B6, OR2F2, OR3A1, OSGIN1, OVOL2, P2RX2, PAPPA2,
PCDH11X, PCDH17, PCDHA9, PCID2, PDAP1, PDCD1LG2, PDE6H, PGP, PGS1, PHF3, PLCXD1, PODNL1, POLD3, POU6F2, PPA1, PPIP5K1, PPME1, PPP4R2, PRDM9, PRIM2, PRKAG2, PRKCG, PRKG1, PSMB8, PTGER1,
PTPRR, PTTG2, PURA, PURG, PWP1, RAB11FIP3, RAD21L1, RAD51D, RAG1, RAN, RARS2, RAX, RBM34, RFPL1, RGS4, RIOK3, RIT2, RORC, RPGRIP1L, RPL27, RPS2P45, RPS6KA6, RREB1, RUNX1, SATB1,
SCAI, SCN5A, SCN8A, SCO2, SDK2, SENP3, SERPINB2, SHB, SIGLEC7, SIRT7, SLC22A13, SLC31A2, SLC35A2, SLC39A1, SLC4A10, SLC4A2, SLC50A1, SLC6A7, SLC7A9, SLIT1, SMAD5-AS1, SMG7-AS1, SMPD2, SNTB1, SOCS2,
SRSF8, ST8SIA2, SYCE1L, TAF1D, TAF9B, TAS2R14, TAS2R3, TCF20, THY1, TIGD6, TIMM50, TIPIN, TK1, TLL1, TLR4, TMEM132A, TMEM183A, TNFRSF11A, TOX4, TRD, TRIM3, TTLL12, UBE3A, USP49, UTY,
VHL, WDR25, WDR62, WDR76, WNT2B, WWP1, XBP1, XRCC3, XRCC6, YME1L1, ZFP36, ZFP69B, ZFR, ZFYVE9, ZMYM6, ZNF224, ZNF225, ZNF250, ZNF277, ZNF355P, ZNF484, ZNF682, ZNF710, ZNF81, ZSCAN5A

Down-regulated or lower (300):
ERH, DHRS12, ADAM5, NPAS3, RPS3, RPL32, SPOCK2, AMFR, LYN, WNT8B, CCKAR, DRP2, ZNF304, MATN3, NF1, ZNF8, ADCK2, PTCH1, MSX1, SHANK2, EMC8, NCOR1, SFMBT1, UPK3A, KLHL21,
LINC00837, ROBO4, CLGN, ZZEF1, EXOSC4, COMMD9, DISC1, INPPL1, PNMA3, NBR1, SLC5A7, CLCN7, PTPN1, MAP3K9, RPS10, ADAMTS6, HADHA, AP1G1, RB1, AKAP4, EHMT2, LMNA, KRT35, ACTR1B, KDELR2,
FAM224A, ARID4B, CDYL, GOLIM4, HROB, SYCP1, ZNF443, MINAR1, CYP3A43, RGR, PIWIL1, ICMT, OPTN, MED14, ATG13, MROH7, SMIM14, TPT1, EFCAB14, TRIAP1, TRIM25, DNTTIP2, EEF1G, SENP5, SEMA6B,
NCBP2, PAN2, SGCG, NNT, SPX, SIPA1, TYMS, MAGEL2, TENM4, CLIC4, LRCH4, CYP4F2, KIF1C, STAMBPL1, GREB1L, SYMPK, MRPL19, PSD4, ERAP1, PPIG, RUNX2, CADM4, MSRA, CCDC70, WDR83OS,
MC1R, DPH2, PGPEP1, PSME1, GRIK4, ADRB1, PDE4DIP, KCNA2, KLHL29, PIGC, LHX5, DNAJC16, KLHL23, ADGRE5, WNT6, TBR1, PXN, VCX2, NMBR, CCNB1, HOMER2, DGKE, REPIN1, GNAI2, DNALI1,
FGF18, PFKFB2, MLLT11, CSK, HTT, ITGB5, FGF23, OR1A1, ANKRD7, COPS4, BCO1, AGK, CLDN16, RPS24, ADAM7, SEMA6D, SYNJ2BP, PSMC1, FGF17, LBR, PRUNE1, ITGA2B, TEX13A, TIMCC, RBMY2FP,
CHRNA4, PTP4A2, TNK2, EPPIN, ZNF142, CEBPE, DNASE1L3, CBX5, QKI, OR1F2P, RPS27, PGAP6, HNRNPDL, SP4, LRRC75B, SEPTIN8, AP1S2, MADCAM1, ATP9B, LUC7L, RNF2, CD36, TICAM1, SLC35A3, MTRF1L,
NKX2-2, NASP, SCN1A, SMIM8, ABLIM1, AGAP2, MYH1, TWF2, RPS6KA2, UBE2D1, KHDRBS1, RGS11, SLC26A10P, TASOR, RGS6, PPP1R2C, MTA2, BCL7B, TTTY15, ANKS1B, FAAP100, CLIP2, PRDM8, ZMYM2, ITSN2,
DOCK6, HMG20B, ULK4, CHPF2, GALR2, VASH2, CLASP2, NCOR2, SOX1, CHPF, NPDC1, ANP32E, MACROD1, COL18A1, DENND2D, AKAP6, SOX14, PLPPR2, ZNF629, TSLIG3A, USP4, NEBL, UBE2A, SLC35F6, SGCD,
CCZ1, TNFRSF13B, PSMD2, APC2, RPL21, LRP10, SLC25A31, C2CD5, BACE1, FRAT1, ERBB2, FHIP2B, TRIP12, TRIM37, SPG21, VPS35L, CLSTN1, KRT37, CDKL2, PPM1D, KIF25, APBA3, SLC35F2, EFNA2, TRAK2,
SPP1, ZNF586, ARPIN, ARFGAP1, TMEM50A, PDE7B, TIMM13, NRG2, RXRB, NOP14-AS1, IFT22, SEMA5A, COG4, DICER1, PARL, MFAP3, BMP1, FAM66D, ZNF492, MAN2B1, COL11A1, MPP3, FBXL5, DUSP3, APPBP2,
TCL6, TLK1, LARP1, ZNF813, MYH14, HDGFL3, SORBS3, FSCN3, C2CD2L, SLC37A1, MPHOSPH10, MAN1A2, ATRN, PPP4R3B, NUDT7, GPX4, EDA2R, PPP6R1, MGAT4B, INTS5, DMWD, PGAM2, PPP2CB, ADORA1, SMPDL3B
